Organism: Homo sapiens
Source: Harmonizome dataset LINCS L1000 CMAP Chemical Perturbation Consensus Signatures
Set type: small molecule perturbation
Association: gene-small molecule associations by differential expression of gene following small molecule perturbation
Measurement: gene expression by L1000 assay

Increased expression (252):
RPS23, WDR59, MAPK14, MYH10, SIK2, EHBP1, TRAM2, RPL41, ROR1, CST4, DOCK2, ZSWIM1, ASXL2, SSH1, GBP1, TRIM44, ANKS1A, EXOC2, MTMR2, BBS1, TNFAIP1, TNFSF12, PLCB2, LRP8, MDN1,
RPS18, LARS2, DYNC1LI2, WWC3, NF1, HEG1, EXTL2, RPL27A, SRPK1, TMCO6, BACE1, RPL7A, FSCN1, STAT6, RPL23A, UPF3A, ABI2, CDC42BPB, RHBDF1, PURA, CFAP74, NOX5, DPAGT1, TMEM43, SUGP2,
PAAF1, RPS10, TBCE, NOTCH3, AVEN, CDC42BPA, GALNT10, USP25, PHKB, TM9SF4, PRKCQ, BRD3, WDR77, NEMF, DOLK, TCEA2, BTN3A2, SCARA3, PDGFRB, ELK4, STX17, RABGAP1, CST1, BTN3A3, SFTPA2,
PTPN12, DUSP7, ZNHIT6, RPAP1, ECPAS, RWDD3, RTF1, KMT5B, MSANTD2, CRIM1, MDFIC, OLFML3, TNPO2, PMS1, KYAT1, DST, SLC16A5, SUCLG2, GTF2IRD1, ERC1, MSL3, SYNJ2, BEX3, EPB41L4B, STX6,
RNF8, ZNF609, PALB2, FLOT1, BTN3A1, FAM124B, PLXNA1, POGK, RPL31, PSMD7, SPG11, DNAJC13, EIF4ENIF1, PKP4, ACAD8, MTMR1, MLLT11, PPT2, AUTS2, MBOAT2, DVL3, MAU2, METTL13, APOL1, USP6NL,
ZNF512B, KDM8, GCFC2, RNF111, SLC35E1, CYTIP, TGOLN2, R3HDM2, ANKRD26, TUBGCP4, ATAD2B, TP63, CDYL, DHRS1, TSPYL4, MON2, VPS52, SMARCD1, NEO1, DYRK2, MTHFSD, YIF1B, MACF1, SFTPB, FADD,
TUT4, INTS9, NEK9, PITRM1, DPYD, OBSL1, TRIM32, CFL1, GCNT1, TIMELESS, TENM4, PMPCA, JRKL, AMT, PAFAH1B1, ERLIN2, GNAT1, ZCCHC24, SH3BP4, SLC29A2, TRAF5, TET3, KAT6B, ME3, FOLR1,
IL27RA, CSTPP1, ATP2B4, UNC119B, SNAPC5, NMRK1, CYP26A1, CAPN2, NLRP1, SMAD6, CST2, ATXN8OS, VGLL3, PKD2, SENP3, NCAPD3, WIPF1, TRIM29, THAP12, WDR3, RPS24, HIP1, SMARCC2, TCERG1, DPH2,
PEX1, FNBP4, CAMKMT, TTC13, SRPRA, ACSM3, PPL, CTBP1, OR2F1, PIK3R4, TGM2, MAPK9, MTR, ATXN2, NKX2-1, NLRX1, MCTP2, CEP170, DDX42, APPBP2, LRRC8D, C11orf24, RRP1B, BCL2L2, SPHK2,
NUP205, ABCC10, TP53BP1, ST6GAL1, DDX19A, LTBP2, TYRO3, TSKU, TTC17, NCOA1, ARMCX2, ZBTB22, ATP2A2, MXRA8, SECISBP2, PNISR, AGK, KDELR3, CLCC1, SLC39A2, GOLGA1, ZBTB7A, LMO7, RBM19, SUOX,
PFKM, LMAN1

Decreased expression (186):
MAGEB2, NME1, SERPINA3, DCXR, MRPL12, EIF4A3, P4HB, ATP6V0B, RBMXL2, CBX8, SIRT7, GNAI2, FAM76A, CT55, FAR2, LMAN2, SPHK1, GPS1, TAS2R13, PEG10, ZNHIT1, FAABTP, HRK, TUBB4A, NOSIP,
BZW2, IFNA14, UBE2S, WDR25, TMCO1, PCYT2, H2AC25, ZNF440, CIRBP, TUBA1A, GAGE1, NTSR1, MAPT, H3-3B, LINC01587, KCNE4, POLR2J, ETNK1, COX6A2, C3orf52, DUSP21, VDAC2, CDKN1A, CDC34, NRBP1,
KITLG, RAB31, MXD3, SLC4A8, PTPRH, STMN1, NPBWR2, NCAPH2, ATP6V0C, LINC00588, LYL1, TMEM51, NOL3, PXMP2, CADM4, CRYBB2P1, CENPX, GUK1, PNP, BSG, BUD31, HMOX1, CHIC2, GLB1, EIF5A2,
PRPSAP1, NMU, PHEX, ANGPTL4, SNRPN, S100A14, FHL1, MC2R, L1CAM, ZMAT5, ARL6IP1, OGDH, ARF5, TMED3, MICA, PDHA2, MT3, GPR17, SPI1, PRPF6, SLC29A3, LAMC3, ISOC2, CFAP20, ARPC1B,
CADM3, ATF3, ASPSCR1, TKTL1, CENPA, ELOVL4, ELP5, KCNK7, NARF, GRM7, MAOB, FAM90A1, NDUFB11, BICDL1, CLEC11A, CEP131, DGKG, SNRPF, RUNDC3B, ELF1, U2AF1, CRAT, RGS2, HSPBP1, GAL,
PAFAH2, ANGPT2, TAX1BP1, TP53AIP1, SYBU, SIVA1, NOCT, CXCR5, EGLN3, VGF, NRIP3, MATCAP2, DNAJC1, FCMR, NXPH4, EFNA2, TPD52L2, RIBC2, TRMU, MASP1, RBBP5, SGTA, SLC35F6, SDCBP, NAPA,
ARL8B, LGALS4, FRMD4A, INSL6, PRSS50, KLHL11, ADAMTS3, BBS10, PRDM8, PLOD3, CTAGE11P, AMELX, ELAVL4, CTAG2, TUBA3D, AP2S1, SCN1A, ACSL3, TAGLN3, UFD1, BRINP3, BCAP29, PPP1R2C, AUP1, ALPG,
MYH15, COQ8B, FZR1, RBM38, RALY, SMARCD2, RETREG1, PPFIBP1, YJU2, HNRNPL, MEG3

Gene list: BRD-K75440064
